Set: Genes Changed In Macrophages Vs Monocytes PMID28671693
Species: Homo sapiens
Database: Enrichr library HDSigDB Human 2021
Study: PMID:28671693
Set type: gene signatures collected for Huntington's disease research
Resource: https://www.hdinhd.org/

Genes (702):
CNTF, CHRNE, RAB37, CCND2, IL1R2, CYP27B1, TAGAP, NDEL1, EGR3, SLC38A1, ZAP70, CMTM2, ZNF718, POLR1F, PPP1R3B, ARL4A, APOC1, IRAK2, MAOA, BPNT1, ABCG1, EGR1, MED12L, FMO4, MIPEP,
TUSC1, TGIF1, P4HA2, COL15A1, PHKG1, SEZ6L, CHD1, RASGRP2, PELI1, CETN3, TMEM132A, ZNF221, CCL3, ULK1, SLC2A14, ZNF708, TMEM176B, ATF3, HES1, HTRA1, ALDH7A1, C1QB, SELENOP, TMEM154, SNX24,
EFNB2, EIF1, PLA2G7, SCD, ABHD17C, NFIX, PURB, SPP1, PDE4B, ZNF703, MANEA, SPAG1, RASGEF1B, ZSCAN20, CLU, FPR2, CYP19A1, SLC25A37, CDC42EP3, TRIB1, PALLD, TTC23, DUSP5, GIPR, CAD,
NUDT12, GPR84, CD274, NR1H3, SH3PXD2B, STMN1, MAP3K8, IFFO2, COL23A1, PLEKHA7, VAT1, MXD1, RNU11, CASZ1, ANK1, ADORA2A, HSD17B4, FGFRL1, TPPP3, HACD3, NUDT6, PER2, SDHAF4, OTUD1, PTGFRN,
CITED4, RASSF5, CCDC167, MEFV, NDUFAF1, PPP1R15A, FAM117B, AHRR, IGF1, TRIM62, COL8A2, KLHDC8B, CDKN1C, TMEM217, TCAF1, CD59, MRPL17, AARS1, ISG20, FCMR, ZNF490, REC8, CCL20, LIMA1, ARHGAP23,
VSIG4, CD247, NKX3-1, TRIM47, PIP5K1B, CD69, CD300E, MITF, PLTP, MYOM2, TREML2, FABP5, ACSM5, NRARP, NIBAN3, CMKLR1, ZEB1, SYNE2, PC, PHACTR1, DENND2C, IPCEF1, CCL18, ARID3B, PLXNA4,
ALDH1L2, MMP14, EDN1, DNPH1, TRIB2, RIPOR2, CCL4L2, TET2, RANBP2, IFITM2, PRMT9, WEE1, BBS5, GPR42, ACTL6A, RPP25, LIF, TMEM8B, RASGRF1, PPFIBP1, CHMP1B, FZD4, GPR183, ZKSCAN3, NTNG2,
IER2, PXDC1, IL3RA, TNFSF10, MREG, CD276, CELSR1, PDK4, VWA5A, RNASE1, FAM131B, BANK1, KLF4, RARA, TP53INP2, FPR3, TRIM58, MAPK8IP1, SLC25A20, NAF1, TDRKH, FADS2, THBD, PMEPA1, AKIRIN2,
ZNF716, ATP2B1, HMGCL, APOE, TNFAIP3, MYLIP, ACP5, TRMT6, HSH2D, PAQR8, BHLHE41, PHLDA2, KBTBD8, ECM1, GCH1, PRDX1, FAM13A, CTH, CNIH3, FAM50B, CDPF1, MMP25, CADM1, TSPAN15, TMEM71,
RBKS, PDE4D, ACP2, ADGRG5, MYBL1, M1AP, ZNF117, NLRP3, TNFSF15, DHCR24, STXBP1, JAM3, ST14, SPATA13, RAP1GAP, CFAP161, SLCO2B1, SMAGP, VEGFB, MEF2D, NRP1, LBH, NKD1, PSD3, RNASEL,
CDC42EP2, WFS1, TLE3, PNP, CPM, SPOCK2, JMY, CREM, RIPK2, DOCK3, EPB41L1, C9, GPNMB, ACE, KDM6B, FFAR3, MGAM, TAMALIN, ZNF732, SPIB, DISP1, NR1D1, HCAR3, LCP2, LXN,
FMNL1, GUCY1B1, ITGA2B, SEPTIN1, P2RY12, P3H2, GADD45B, DENND3, ETV3, CDC14B, RHOH, JPT2, TIE1, BOLA3, C3, RRP12, B3GNT8, SLC2A3, GFI1, SETBP1, GOLGA7B, JUNB, MMP9, HELZ2, ZBTB43,
OASL, EMILIN1, CYTL1, VEGFA, MIR23A, RAB39B, MIR29A, TSC22D2, EFCAB12, ADGRG1, ITGA3, ITGB5, TIPARP, ETV3L, TNFSF8, JMJD1C, MLXIPL, LRRC4, PNPLA8, LDAH, MYADM, ZFP36, EAF1, SLC7A8, ARL5B,
TRIM32, HECW2, GJC2, FFAR2, NCEH1, TAL1, SH2D6, CCNH, EHD1, STX1A, ARL2, ACOT13, ARMC9, SLC1A3, MIR221, AFF3, ACOT1, SKI, MRPL35, IER3, KLF5, SPNS3, AKAP12, REM2, SLC7A5,
NR4A2, ZNF112, MIDN, PTPRO, STK17B, SERPINH1, RHOB, PDE2A, TIPE2, PPIF, NFKBID, IL1B, PDPN, NLRP1, PLXNA1, ID1, RAB42, CTSW, MANSC1, ZKSCAN4, EIF2AK3, KLF2, PSMB5, SIRAL1, GINS1,
NEDD9, FOXO1, UPP1, GSTO2, PLCB1, VPS37B, ZNF595, PTPRS, TMEM53, IL1RAP, RGL1, ZNF284, STARD5, GPCPD1, PNPLA3, TMCC2, LINC-PINT, NPR2, DENND2B, CALHM6, TSPOAP1, NEURL1, NR4A1, SPAG5, CYGB,
LPAR5, NAMPT, CCL4, GALM, TMEM217B, ZWINT, CDC14C, CBR1, IFITM1, KHDRBS3, LACTB2, DUSP4, SLC38A5, PPP1R16B, TREM2, NT5DC2, FOSL2, ATG2A, ADGRG3, KCNJ5, IRF4, SLC16A6, TENT5C, MFAP3L, BIK,
CBFA2T3, PDE4DIP, AMACR, APOC2, EGLN3, NINL, CBARP, NDUFA8, DMWD, SIK1, WWTR1, UNC13B, TEX14, COLEC12, AREG, MCL1, ANKRD29, RAB23, CTSD, ALDH1B1, MRC1, PLK2, HCN3, ZNF90, ZBP1,
SLC5A3, FABP3, PTGR1, RYBP, YPEL5, PLCXD2, SLC22A4, PELI2, THAP2, TREM1, GOT1, PDE1C, ITPRIP, SERPINB9, SMCO4, OTOA, CCDC34, PITPNM2, JUND, MLLT11, IL1A, HSD3B7, HEMK2, HBE1, OLFML2B,
DNAH17, GIMAP7, KLHL15, ERMN, LRP5, SLAMF8, IL23A, CD7, ATG4C, CD84, RASAL2, LIPA, NEXN, SCNN1A, ACOT2, LPL, BACH2, GUCY1A1, CD93, CRYZ, AIFM2, MS4A4A, CFAP251, HIP1R, TCEAL9,
DMPK, ZC3H12A, EXT1, PPCDC, PPM1J, DNAAF10, GPR132, EME1, CYB5A, MSMO1, ETS1, CYTIP, CHCHD6, PRSS36, NFKBIZ, DNMBP, FRMD4A, SEPTIN10, SLC24A4, EFR3B, SHISAL2A, AP1S1, CRYBB1, KCP, ITGAE,
ADAM19, TNFSF14, KLRD1, GABARAPL1, FBP1, GABARAPL3, MALT1, MAP2K3, A2M, GM2A, SLC38A6, CREB5, TSPYL2, TTC19, FAM222A, TIFAB, SMAD3, SPRED1, PZP, MAPK7, GALNT3, NOCT, P3H4, PHLDA3, CCL4L1,
B4GAT1, HBEGF, LPCAT1, TBC1D7, NMNAT1, C1QC, MRM1, LMTK2, RPS6KA2, CDC42EP4, OLR1, SLC2A5, PEX11A, PLD4, BBS12, CCDC183, ZNF471, RELT, GIMAP8, ZDBF2, ALS2CL, JAG1, DUSP1, ZNF728, SH3BP4,
LOXL2, NEAT1, CDKN2D, ZFHX2, ANGPTL6, DYRK4, CX3CR1, GALNT12, SMIM5, MN1, MIR4435-2HG, CYB5D1, ZNF880, INHBA, ANKDD1A, IFI44L, SELL, USP36, NR4A3, SLC37A4, FABP5P3, TNFRSF12A, ZNF711, LMAN2L, CCL3L3,
RORA, CD79B, PCK2, GATM, PTGS2, KIF18A, EPHA2, DUSP2, NFIL3, MMP2, CCL3L1, GK5, PDCD1LG2, MELTF, MAP7, SOCS2, TSPAN9, TXNRD3, AHCTF1, PMAIP1, TMIGD3, SLC29A3, DARS2, RAB13, IQSEC1,
DNTTIP2, PLAUR, ERG28, FOS, STX11, DIPK1A, CLK1, ZBTB12, DDIT4, SCHIP1, MTUS1, EIF4E, HAGHL, KLF12, NUAK2, NLGN3, SLC47A1, OSM, PDP2, SARDH, F2R, SAMD4B, DAPK2, BTG2, CSRNP1,
FOSB, NRP2, RGS2, TRAF4, AGFG2, PRXL2A, NEO1, STARD13, IFITM3, LRP4, SOWAHD, SLC46A1, RAD51AP1, CTSK, B3GNT5, RGS1, FOSL1, ZNF726, ZNF205, IDH1, EZR, PHLDB1, MSH2, OSGEPL1, GZF1,
C1QA, TMEM52B, SOX6, TBC1D16, AKIP1, MS4A4E, VIPR1, FUCA1, SFT2D3, CCND1, SLC47A2, LEKR1, MARCKSL1, CCL22, CTSB, ECE1, SNAI1, COL6A1, IRS2, MIR22HG, TMEM117, LYPD3, RABGEF1, HCAR2, CD55,
G0S2, CHI3L1
